Organism: Homo sapiens
Source: Harmonizome dataset Tahoe Therapeutics Tahoe 100M Perturbation Atlas
Set type: drug perturbation
Association: gene-drug perturbation associations by differential expression of gene following drug perturbation
Measurement: gene expression by RNA-seq

Increased expression (100):
- PSD3 (pleckstrin and Sec7 domain containing 3)
- DST (dystonin)
- IMMP2L (inner mitochondrial membrane peptidase subunit 2)
- DPYD (dihydropyrimidine dehydrogenase)
- GPRC5A (G protein-coupled receptor class C group 5 member A)
- TP63 (tumor protein p63)
- RAD51B (RAD51 paralog B)
- NPAS2 (neuronal PAS domain protein 2)
- CADM2 (cell adhesion molecule 2)
- VCL (vinculin)
- BCAR3 (BCAR3 adaptor protein, NSP family member)
- DLG1 (discs large MAGUK scaffold protein 1)
- HIVEP3 (HIVEP zinc finger 3)
- RUNX1 (RUNX family transcription factor 1)
- PRELID2 (PRELI domain containing 2)
- HSP90AA1 (heat shock protein 90 alpha family class A member 1)
- FTH1 (ferritin heavy chain 1)
- BIRC3 (baculoviral IAP repeat containing 3)
- SEMA3A (semaphorin 3A)
- SERPINA3 (serpin family A member 3)
- ADGRG6 (adhesion G protein-coupled receptor G6)
- EXOC4 (exocyst complex component 4)
- GNGT1 (G protein subunit gamma transducin 1)
- CD44 (CD44 molecule (IN blood group))
- SMYD3 (SET and MYND domain containing 3)
- GCLM (glutamate-cysteine ligase modifier subunit)
- CDK6 (cyclin dependent kinase 6)
- DNER (delta/notch like EGF repeat containing)
- CMIP (c-Maf inducing protein)
- SYNE2 (spectrin repeat containing nuclear envelope protein 2)
- MT2A (metallothionein 2A)
- ZDHHC14 (zDHHC palmitoyltransferase 14)
- DPH6 (diphthamine biosynthesis 6)
- TNS3 (tensin 3)
- OAS3 (2'-5'-oligoadenylate synthetase 3)
- SDCCAG8 (SHH signaling and ciliogenesis regulator SDCCAG8)
- H1-0 (H1.0 linker histone)
- CEP128 (centrosomal protein 128)
- AGAP1 (ArfGAP with GTPase domain, ankyrin repeat and PH domain 1)
- SMAD3 (SMAD family member 3)
- FMNL2 (formin like 2)
- WWTR1 (WW domain containing transcription regulator 1)
- HDAC9 (histone deacetylase 9)
- SVIL (supervillin)
- RFFL (ring finger and FYVE like domain containing E3 ubiquitin protein ligase)
- RTTN (rotatin)
- EIF2AK2 (eukaryotic translation initiation factor 2 alpha kinase 2)
- SPIDR (scaffold protein involved in DNA repair)
- TSC22D1 (TSC22 domain family member 1)
- PLK2 (polo like kinase 2)
- IQCJ-SCHIP1 (IQCJ-SCHIP1 readthrough)
- EPHA4 (EPH receptor A4)
- IL1RAPL1 (interleukin 1 receptor accessory protein like 1)
- ENO1 (enolase 1)
- ZBTB38 (zinc finger and BTB domain containing 38)
- CHD9 (chromodomain helicase DNA binding protein 9)
- VEGFC (vascular endothelial growth factor C)
- RASSF8 (Ras association domain family member 8)
- CUBN (cubilin)
- NCEH1 (neutral cholesterol ester hydrolase 1)
- TPRG1 (tumor protein p63 regulated 1)
- RNF213 (ring finger protein 213)
- LPP (LIM domain containing preferred translocation partner in lipoma)
- ECE1 (endothelin converting enzyme 1)
- SQSTM1 (sequestosome 1)
- TTC28 (tetratricopeptide repeat domain 28)
- PMEPA1 (prostate transmembrane protein, androgen induced 1)
- POLA1 (DNA polymerase alpha 1, catalytic subunit)
- PHLDA1 (pleckstrin homology like domain family A member 1)
- ABCA1 (ATP binding cassette subfamily A member 1)
- PRKCE (protein kinase C epsilon)
- LRBA (LPS responsive beige-like anchor protein)
- TBC1D5 (TBC1 domain family member 5)
- HELLS (helicase, lymphoid specific)
- ATP2B4 (ATPase plasma membrane Ca2+ transporting 4)
- SP100 (SP100 nuclear body protein)
- DNAH14 (dynein axonemal heavy chain 14)
- OAS2 (2'-5'-oligoadenylate synthetase 2)
- DEK (DEK proto-oncogene)
- NCAPG2 (non-SMC condensin II complex subunit G2)
- NEBL (nebulette)
- USP11 (ubiquitin specific peptidase 11)
- BCAS3 (BCAS3 microtubule associated cell migration factor)
- FARS2 (phenylalanyl-tRNA synthetase 2, mitochondrial)
- THSD4 (thrombospondin type 1 domain containing 4)
- DIAPH3 (diaphanous related formin 3)
- DOCK1 (dedicator of cytokinesis 1)
- MBNL1 (muscleblind like splicing regulator 1)
- F2R (coagulation factor II thrombin receptor)
- ZSWIM6 (zinc finger SWIM-type containing 6)
- DDX60L (DExD/H-box 60 like)
- TGM2 (transglutaminase 2)
- WARS1 (tryptophanyl-tRNA synthetase 1)
- UTRN (utrophin)
- FOXP1 (forkhead box P1)
- FER (FER tyrosine kinase)
- RAB27B (RAB27B, member RAS oncogene family)
- IPO9 (importin 9)
- ANTXR2 (ANTXR cell adhesion molecule 2)
- DIAPH1 (diaphanous related formin 1)

Decreased expression (100):
- HSP90B1 (heat shock protein 90 beta family member 1)
- HSPA5 (heat shock protein family A (Hsp70) member 5)
- GAPDH (glyceraldehyde-3-phosphate dehydrogenase)
- ERRFI1 (ERBB receptor feedback inhibitor 1)
- TPT1 (tumor protein, translationally-controlled 1)
- PTMA (prothymosin alpha)
- TMSB4X (thymosin beta 4 X-linked)
- TM4SF1 (transmembrane 4 L six family member 1)
- TXNRD1 (thioredoxin reductase 1)
- TMSB10 (thymosin beta 10)
- PABPC1 (poly(A) binding protein cytoplasmic 1)
- RPL26 (ribosomal protein L26)
- RAI1 (retinoic acid induced 1)
- NPM1 (nucleophosmin 1)
- SPAG9 (sperm associated antigen 9)
- RPL35A (ribosomal protein L35a)
- RPS6 (ribosomal protein S6)
- RPS8 (ribosomal protein S8)
- WSB1 (WD repeat and SOCS box containing 1)
- CANX (calnexin)
- ERO1A (endoplasmic reticulum oxidoreductase 1 alpha)
- RPL12 (ribosomal protein L12)
- SLC38A2 (solute carrier family 38 member 2)
- USP34 (ubiquitin specific peptidase 34)
- ARHGAP5 (Rho GTPase activating protein 5)
- KDM3A (lysine demethylase 3A)
- EIF1 (eukaryotic translation initiation factor 1)
- GARS1 (glycyl-tRNA synthetase 1)
- HSPA9 (heat shock protein family A (Hsp70) member 9)
- PPP2R2A (protein phosphatase 2 regulatory subunit Balpha)
- ZFP36L1 (ZFP36 like 1 zinc finger CCCH-type)
- RPS24 (ribosomal protein S24)
- RPL36A (ribosomal protein L36a)
- ADAM17 (ADAM metallopeptidase domain 17)
- RPL37A (ribosomal protein L37a)
- TMEM41B (transmembrane protein 41B)
- RPS2 (ribosomal protein S2)
- RPL34 (ribosomal protein L34)
- NUP58 (nucleoporin 58)
- SERPINE1 (serpin family E member 1)
- ZNF217 (zinc finger protein 217)
- RPS3 (ribosomal protein S3)
- NAMPT (nicotinamide phosphoribosyltransferase)
- MAP1LC3B (microtubule associated protein 1 light chain 3 beta)
- ITGB1 (integrin subunit beta 1)
- MT1X (metallothionein 1X)
- NAP1L1 (nucleosome assembly protein 1 like 1)
- PRRC2C (proline rich coiled-coil 2C)
- RPL38 (ribosomal protein L38)
- RPS27A (ribosomal protein S27a)
- CENPF (centromere protein F)
- HSPA8 (heat shock protein family A (Hsp70) member 8)
- HLA-B (major histocompatibility complex, class I, B)
- RPL23 (ribosomal protein L23)
- KLF6 (KLF transcription factor 6)
- RPL17-C18orf32 (RPL17-C18orf32 readthrough)
- RPL37 (ribosomal protein L37)
- RPS21 (ribosomal protein S21)
- RPL31 (ribosomal protein L31)
- ZMYND8 (zinc finger MYND-type containing 8)
- RPS23 (ribosomal protein S23)
- RPS19 (ribosomal protein S19)
- SET (SET nuclear proto-oncogene)
- HMGA1 (high mobility group AT-hook 1)
- TAF1D (TATA-box binding protein associated factor, RNA polymerase I subunit D)
- RBM39 (RNA binding motif protein 39)
- EIF4A1 (eukaryotic translation initiation factor 4A1)
- RPS13 (ribosomal protein S13)
- YBX3 (Y-box binding protein 3)
- RPS25 (ribosomal protein S25)
- HOOK2 (hook microtubule tethering protein 2)
- POTEF (POTE ankyrin domain family member F)
- ZEB1 (zinc finger E-box binding homeobox 1)
- RACK1 (receptor for activated C kinase 1)
- AP2B1 (adaptor related protein complex 2 subunit beta 1)
- EIF3A (eukaryotic translation initiation factor 3 subunit A)
- CSDE1 (cold shock domain containing E1)
- RPL18 (ribosomal protein L18)
- PDIA6 (protein disulfide isomerase family A member 6)
- MARCHF6 (membrane associated ring-CH-type finger 6)
- UPP1 (uridine phosphorylase 1)
- YWHAZ (tyrosine 3-monooxygenase/tryptophan 5-monooxygenase activation protein zeta)
- EEF1A1 (eukaryotic translation elongation factor 1 alpha 1)
- ARL6IP1 (ARL6 interacting reticulophagy regulator 1)
- SEC24A (SEC24 homolog A, COPII component)
- TXNIP (thioredoxin interacting protein)
- RPS12 (ribosomal protein S12)
- RPL7A (ribosomal protein L7a)
- TOMM20 (translocase of outer mitochondrial membrane 20)
- WDR45B (WD repeat domain 45B)
- HIF1A (hypoxia inducible factor 1 subunit alpha)
- RPL9 (ribosomal protein L9)
- AHNAK (AHNAK nucleoprotein)
- GOLT1B (golgi transport 1B)
- RPL19 (ribosomal protein L19)
- PJA2 (praja ring finger ubiquitin ligase 2)
- UBC (ubiquitin C)
- SLC25A36 (solute carrier family 25 member 36)
- ANKHD1 (ankyrin repeat and KH domain containing 1)
- SLC4A7 (solute carrier family 4 member 7)

Gene list: Retinoic acid_MIA PaCa-2
Retinoic acid perturbation in MIA PaCa-2 cell line (Tahoe Therapeutics)
